Organism: Homo sapiens
Source: Enrichr library L1000 Kinase and GPCR Perturbations
Set type: genes differentially expressed after knockdown, knockout, mutation or overexpression of the named gene
Resource: https://clue.io/

Up-regulated or higher (300):
ABCD4, ABO, ADAM5, ADCY1, ADGRE1, ADORA3, ADSS2, AKAP5, ALAS1, ANGPT4, ANKRD55, ANO2, AP3B2, APAF1, APBB3, APOBR, ARF3, ASGR2, ASTE1, ATP10B, AXIN1, BCORL1, BEST1, BICRAL, C2orf68,
CA3, CACNB4, CACNG3, CAPN7, CCDC177, CCL22, CCL7, CCN1, CCN2, CCZ1B, CD22, CD4, CDA, CDC25A, CDH8, CDX1, CERS2, CES1, CETN1, CINP, CLDN11, CLIP1, CMA1, CNOT4, CNTN2,
COL9A1, COPG2IT1, CPSF4, CREBBP, CTRL, CYB5B, CYRIA, DBH, DBP, DDAH1, DDIT4, DDX31, DGCR6L, DHRS2, DIAPH2-AS1, DLGAP2, DLX6, DPF2, DUS4L, DYRK2, E2F2, EIF1AX, EIF2AK3, EIF2B4, EIF3H,
EMCN, EPB41L5, EPOR, ERBB3, ESR1, FAF2, FAM90A1, FGFR2, FLJ20712, FOXO1, FRMD1, FSTL1, FYCO1, FZD4, GABRB1, GAD2, GCKR, GCNT4, GDPD2, GFOD1, GH1, GNA13, GNRH2, GOLGA6A, GP9,
GPR132, GPR50, GPR52, GRM6, GRM8, GUCA2B, HAPLN2, HIF3A, HILPDA, HMCES, HS3ST1, HSBP1, HSD3B2, HSPG2, IAPP, IGHG1, IGKV4-1, IL25, IL3RA, INHA, INSR, ISG20L2, ITGA2, ITGA5, KATNIP,
KCNA1, KCNAB1, KCNB1, KCNJ9, KIF16B, KIF2A, KLF3, KLHL1, KLHL18, KLHL26, KLHL9, KNOP1, KRT12, LCN2, LMX1B, LOC100130331, LOC100507619, LOC100508797, LOC92249, LRRC23, LRRC3, LRRC32, MAGOH2P, MAPK10, MAPK7,
MAPK9, MAU2, MC3R, MDM2, MGAT5, MMP16, MMRN2, MOCS1, MOGAT2, MRM2, MS4A12, MT4, MYO1F, MZF1, NAA40, NAT9, NCDN, NDUFA13, NDUFAB1, NEURL1, NLRP3, NR6A1, NTAQ1, NXN, ODAD2,
OLFML1, OR10H3, OR11A1, OR1F2P, OR7C1, OR7E19P, P2RY13, PANK3, PBX1, PCDHB13, PCDHGA10, PCNX1, PDE7B, PDGFRB, PFKFB1, PIK3C2B, PIK3CD, PLA2G3, PNO1, POFUT2, POU3F4, PPAN, PPIL6, PPP1R13L, PPP1R14D,
PRDM10, PRKCH, PRLR, PSG1, QRICH1, RAP1GAP, RAPGEF2, RBBP9, RBMS2, RGS12, RHEB, RINT1, RND3, RNF130, RNF17, RPIA, RPL13P5, RPL7, RPP40, RPRD1A, RS1, RYR2, RYR3, SAMHD1, SATB1,
SCGB2A1, SDHAP1, SFTPA2, SGCG, SH2D3C, SH3TC2, SINHCAF, SLC12A4, SLC12A5, SLC1A2, SLC1A7, SLC5A7, SLC6A5, SLC7A2, SLC8B1, SMG6, SNIP1, SNW1, SOS2, SPIDR, SPIN2A, STK10, STRN3, STXBP5L, SYN2,
SYT12, TAAR3P, TACR2, TAF1A, TAGLN, TAS2R16, TAS2R4, TASL, TCP10L, TEX15, TGFB3, TGIF2, THPO, TMEM14B, TMEM209, TMEM8B, TOMM70, TOP3A, TOX4, TRHR, TRIM5, TRIM52, TRPV2, TSHR, TUBA1A,
TUFM, TULP2, TULP3, UBE2B, UBQLN4, UCP1, USP3, USP53, UTP14C, UTP25, VENTX, VIM, VPS50, WDHD1, WNT1, WSB2, ZFP30, ZNF197, ZNF227, ZNF324B, ZNF507, ZNF589, ZSCAN12, ZSCAN32, ZSCAN9

Down-regulated or lower (300):
ABCB8, ACTN4, ACTR1A, ADAM20, ADCY10, ADCYAP1R1, ADGRV1, ADRA1A, ADSL, AGFG1, AHCTF1, ANAPC5, ANK2, ANKRD13C-DT, ANKRD26, ANKZF1, AQP3, ARAP2, ARL4D, ARMC8, ART3, ATAD3A, ATP13A2, ATP5F1E, ATP6AP1,
B3GAT3, BCL2L1, BMP8A, BOK, CABP1, CABP5, CAPG, CAPN15, CASKIN2, CASZ1, CCDC82, CCL16, CCNF, CD47, CD81, CDC25C, CDCA4, CDH20, CDH7, CDK13, CDKN2D, CFAP410, CFL1, CLTA, CLUL1,
CNTNAP2, COG4, COQ8A, COX17, CRAT, CSNK1G1, CSTF1, CYP4F2, CYTH3, DDX28, DEFA6, DENND4B, DGKQ, DGKZ, DHTKD1, DNAJB12, DOLPP1, DZIP3, EEF1A1, EIF4G2, ERAL1, ERBB2, ERGIC3, ETV2, EXOSC9,
EZR, FAM216A, FBXL15, FCN2, FEZ2, FGB, FILIP1L, FKBP8, FOLH1, FOLH1B, FOXO3, FURIN, FZR1, GABRG3, GCNT2, GLB1, GNAS, GNAT1, GNG12, GP6, GPR137, GPR157, GRIN2D, GRM1, GSK3A,
HCG26, HEXA-AS1, HLA-DPA1, HR, HSPA1L, IFT122, JADE1, JAK3, JMJD1C, JPH2, JRK, KATNB1, KCNC2, KCNK7, KCNQ4, KDM5B, KIDINS220, KIF15, KLHDC4, KRT37, KSR1, L2HGDH, LAMC2, LBR, LECT2,
LINC02249, LOC100507009, LOC257152, LOC646934, LONP1, LRCH3, LRP10, LSM2, LY6G6D, MAGEB3, MAGEB4, MAK16, MAPK8IP3, MCM5, MCRS1, MED25, METTL25B, MMP24, MMP26, MPIG6B, MRPL23, MS4A5, MTMR1, MUS81, MYC,
N4BP3, NACA2, NELFCD, NENF, NEO1, NEU2, NFX1, NLGN4Y, NMBR, NME1, NRG2, NSUN6, NTN3, NUDC, NUP93, OGDH, OR3A2, OTUD4, P4HB, PADI3, PARD3, PBX2, PCBP4, PCDHB11, PDLIM7,
PFN1, PGAM2, PIN1P1, PITX2, PKD1L1-AS1, PML, POU5F1P4, PPA2, PPP1R11, PPP1R3A, PPP2R1A, PPT2, PRDM8, PRKAA1, PRKAA2, PROCR, PRPF39, PRRC2A, PSENEN, PYCR1, PZP, RAB17, RAD54B, RAF1, RAVER2,
RECQL4, RECQL5, REEP2, REM1, RFC2, RHOT2, RIF1, RIGI, RIN1, RNH1, ROM1, RPL12, RPL23A, RPL24, RPL30, RPL32, RPL34, RPL41, RPL7A, RPLP1, RPN1, RPS10, RPS13, RPS15A, RPS18,
RPS19, RPS23, RPS24, RPS27, RPS4Y1, RPSA, RRP15, RRP7A, RXFP3, SBF1, SCAF4, SCLY, SEC22A, SEPHS1, SFRP1, SGCB, SH2B1, SIN3B, SLC33A1, SLC35B1, SLC52A2, SLC5A4, SLC6A2, SLCO1A2, SLCO1B1,
SLIT3, SMG5, SNAPC2, SNRNP70, SOX1, SOX18, SOX30, SPARC, SPEF1, SSNA1, ST20, STXBP2, SUPT6H, TAGLN2, TARBP1, TBC1D17, TBR1, TCF12, THAP11, TIAL1, TLK1, TMEM63A, TNFRSF4, TPT1, TRAF2,
TSC22D4, TSPAN5, TTTY14, TUBGCP5, TULP1, UBC, ULBP2, UNC93A, UQCC1, USP19, UTY, VEZT, VPS4A, WAPL, WBP1L, WDR12, WDR62, WWTR1, YPEL5, ZBTB22, ZBTB7B, ZNF112, ZNF205, ZNF444, ZNF692

Gene set: FZD8 knockdown 96h HA1E
